Organism: Homo sapiens
Source: Enrichr library LINCS L1000 Chem Pert
Set type: genes differentially expressed after treatment with a drug or compound
Resource: https://clue.io/

Up-regulated or higher (31):
ARHGEF12, COXFA4L2, CSTA, DDX3Y, DTX4, EIF1AY, EML3, FMO1, GALNT12, GATM, HLA-DMA, HOXC10, HSPA2, KANK1, KDM5D, LAMP5, MAF, MICALL1, NAV3, PRAME, PROM1, PSMD10, PTN, PTPN6, RPL39L,
SFRP1, SLC15A2, SOX2, TCN1, TRIB2, USP9Y

Down-regulated or lower (29):
NFIB, ASS1, AKR1C3, PLK1, PLPP3, BZW1, MMD, PLPBP, TFPI, GPM6B, LYPLA1, ESR1, FUS, FBXL12, RBBP8, XIST, TM4SF1, NPY1R, PDE2A, GPRC5A, CLEC3B, EIF1AX, PON2, AREG, CRK,
TOB1, CXCR4, SHC1, IGFBP6

Gene set: LJP007 HEPG2 24H-TPCA-1-0.37
